Organism: Homo sapiens
Source: Harmonizome dataset NIBR DRUG-seq U2OS MoA Box Gene Expression Profiles
Set type: drug perturbation
Association: gene-drug perturbation associations by differential expression of gene following drug perturbation
Measurement: gene expression by RNA-seq

Increased expression (20):
- APRT (adenine phosphoribosyltransferase)
- CRYAB (crystallin alpha B)
- RPLP2 (ribosomal protein lateral stalk subunit P2)
- GPS2 (G protein pathway suppressor 2)
- LSM7 (LSM7 homolog, U6 small nuclear RNA and mRNA degradation associated)
- C19orf33 (chromosome 19 open reading frame 33)
- SSR4 (signal sequence receptor subunit 4)
- COX7C (cytochrome c oxidase subunit 7C)
- RPS10-NUDT3 (RPS10-NUDT3 readthrough)
- NDUFA11 (NADH:ubiquinone oxidoreductase subunit A11)
- FAU (FAU ubiquitin like and ribosomal protein S30 fusion)
- PKMYT1 (protein kinase, membrane associated tyrosine/threonine 1)
- PSMD12 (proteasome 26S subunit, non-ATPase 12)
- KRT81 (keratin 81)
- PHPT1 (phosphohistidine phosphatase 1)
- RPS15A (ribosomal protein S15a)
- RPL23 (ribosomal protein L23)
- RPS27 (ribosomal protein S27)
- COX5B (cytochrome c oxidase subunit 5B)
- UQCRQ (ubiquinol-cytochrome c reductase complex III subunit VII)

Decreased expression (22):
DHRS2, NOP2, CYTH2, TYRO3, ANAPC11, PIGS, DELE1, RHOQ, DNAJC5, LONP2, SPATA20, SNX12, PRRC2B, ATL3, PRXL2B, DHX57, SSH2, BAG6, EPC1, TRIM28, CWF19L1, PKM

Set: CB-69-DJ58_0.1uM
Dose=0.1uM, Midafotel, NMDA Antagonists targeting GRIN1 (Novartis, 6435801)
Link: https://pubchem.ncbi.nlm.nih.gov/compound/6435801
